Organism: Homo sapiens
Source: Harmonizome dataset LINCS L1000 CMAP Chemical Perturbation Consensus Signatures
Set type: small molecule perturbation
Association: gene-small molecule associations by differential expression of gene following small molecule perturbation
Measurement: gene expression by L1000 assay

Increased expression (215):
PIM2, SELP, UBB, PLEKHO2, CNPPD1, LAX1, VPS11, SULT4A1, PPP1R15A, RTF2, SERINC3, IP6K2, IFIT3, FAXDC2, VRK3, UBE4B, BSCL2, TMCC2, ALAS2, GEMIN7, MRPL44, TARP, RAE1, HSPA1A, DLX2,
S100P, HPS1, ABI3BP, HBD, FXR2, DDX27, DNM3, EPB42, THAP3, TUBB1, CDKN2D, BTN2A3P, MUL1, DMTN, RAB6B, IP6K1, KLRK1, CADM3, PRKCZ, HBBP1, SLCO4C1, MMP17, GNB1, AHSP, SYF2,
SCGN, PPBP, SIAH2, GP1BA, AP2S1, UBE2S, LZTFL1, DYNLRB1, HBZ, RETREG2, PIP5K1B, PF4, PTGS1, WHR1, CBFA2T3, KLF1, SPON2, MAFF, FOXO3, POU2AF1, STX3, ASAH1, ATP2A3, PTPRN2, SPAM1,
DDAH1, PTGDS, RPL13A, PALM, KRT9, GMPR, TFF1, BCORL1, CCDC9, NPY1R, MADCAM1, MEOX1, SLC4A1, DCAF11, TMEM41B, TENT5C, MIIP, SLC8A2, CIT, MS4A3, ASMTL, HMCES, RASSF1, P2RY14, KCNA5,
ACTR1A, KIR3DL3, PDZD7, RHAG, P2RX1, CD2BP2, ADGRG3, SAT1, TRIM58, PSPC1, NKG7, IFIT2, HLA-G, THBD, FBXO2, YIPF1, KCNA10, GSS, WBP1L, SPSB3, IFI27, RBM22, RETREG3, CD244, IER2,
GBA3, POLQ, ZDHHC18, TBC1D30, FAM182A, FBXO46, UGT2A3, ITGA2B, PDE6B, NR4A1, CACNA2D3, REEP2, ZNF592, BLK, FAM53C, BUD23, ADCYAP1, KEL, SNX6, YOD1, LILRA3, NRIP2, ADRA2A, IL33R, SAP18,
CCND3, TRAIP, PRY, NDUFA3, TYR, TBX21, NCDN, ZFP36L2, GP9, NDEL1, ZNF444, RND1, ZFHX2, HLA-E, UBN1, GADD45B, DNTTIP2, ZNF264, RPH3A, RSAD2, ACTR5, SLCO2A1, SEM1, POU2F2, UNC13A,
WDR70, HERC6, GLA, CASP1, SERPINI1, MX2, RNF19B, ECHDC2, PTGER4, HHIPL2, ZNF394, MICU1, TAF5, GPRC5D, VWA5A, CDC34, PRKRIP1, PHGDH, COX15, PHC2, TSEN34, RFX3, CPA2, LANCL1, TRPV5,
EXOC3, CHRNA10, SELENBP1, MAP2K3, B3GAT3, CRISPLD2, STIP1, ZNF473, GYPE, KIF3C, ACE2, VAMP1, TRAPPC6A, PLAUR, AJAP1

Decreased expression (189):
PSMG1, SNX13, ZNF395, UBASH3A, HDGFL3, PRRX1, KLHL12, FZD3, RAN, IGFBP3, ECHDC1, GPHN, SNX7, NOAZFP, GJA1, SYNCRIP, CAV2, CAAP1, GGA2, EXOC5, DYNLT1, TSN, INVS, PTPRF, EEA1,
BICD1, TMED10, PAN2, DOCK4, ABCG1, DARS1, OXTR, GATA4, ARF3, ACD, CHM, AKAP1, BCAT1, AFAP1, ELK4, VAMP7, MAP3K2, ORC2, NAA35, CAMK4, RAP1A, PKM, MCM3AP-AS1, E2F5, RAB3GAP2,
ZEB1, AMIGO2, SDC2, FZD6, DOCK10, SMAD4, ART3, ARSJ, AGL, HSBP1, PGK1, PLEKHS1, GRB14, JAKMIP2, TCP11L1, RIOX2, SCAMP1, EDC3, UBE2E1, NEK7, UBXN4, UBA6, CDC50A, TSEN2, TFCP2L1,
MSR1, CTTN, HLCS, PTPN14, CREB1, OSBPL3, RGS17, FERMT1, FLNB, ANGPT2, PGAP1, SAV1, BET1L, DEK, TMEM185B, HAPLN1, SRP9, AKAP11, COASY, PTBP3, SMAD9, SCRN3, CLEC2D, NEMF, WDR12,
HSD17B1, CLPX, INHBB, REV1, UBE2E3, PDCD2, CHD9, C17orf75, DPYSL3, IPO9, SEC24D, LMAN1, ACTR2, MBTPS2, HTR1D, MIEF1, ITGA5, PRELID3B, IPO7, TMEM177, AGFG2, IPO13, MYH4, SIRPA, PCNX1,
AK2, FAM120A, KLHDC8A, CNBP, MCCC2, CYP4B1, RPRD1A, ADSL, RFX7, EN1, VPS54, ADAM12, PTGES3, TAB2, FGFR2, PTPRK, GASK1B, DPYD, ACTA2, EHF, IVNS1ABP, LRFN3, BMAL2, CAMSAP2, TNFSF15,
TANC2, PTPN4, HNRNPA2B1, KCTD3, SUN1, ATP5PB, AICDA, ZNF141, MAPKAP1, KCTD20, PITPNB, SH3TC1, SERPINB5, PODXL, PMS1, FOXD1, PPP1R3A, EXOSC4, MAP4K5, S100A2, COL4A1, ABCA1, PRR16, PRKD3, ZFPM2,
PREX2, F12, HIPK2, ATP11B, STEAP3, PAICS, MOCS1, WDR77, TMEM223, ZNF614, AP5M1, CSNK1D, SS18, MTREX

Set: BRD-K04701596
